# Mat1a KO mouse GSE63062 sample 2939

Organism: Mus musculus
Source: Enrichr library Gene Perturbations from GEO
Set type: genes differentially expressed after knockdown, knockout, mutation or overexpression of the named gene
Resource: http://www.ncbi.nlm.nih.gov/geo/

Up-regulated or higher (393):
0610005C13Rik, 1200015M12Rik, 6430706D22Rik, 6820431F20Rik, Abca1, Abca3, Abcb1a, Abcc9, Abcg1, Abcg5, Abcg8, Abhd2, Acad10, Ackr1, Acsm3, Adsl, Adss1, Afp, Akip1, Akr1d1, Aldh1b1, Ankrd2, Ankrd33b, Anxa13, Aqp4,
Arhgef16, Asns, Atox1, Atp6v0e2, Bag4, Bche, Bex4, Bicc1, Bid, Bik, Blnk, Btg2, C9orf72, Ca2, Calml4, Cap2, Card10, Casp1, Casp12, Catsper2, Cav1, Cbr3, Cbx4, Ccdc71l, Ccl2,
Ccn2, Cd14, Cd300ld, Cd83, Cdcp1, Cdh1, Cdkn1a, Cdkn2c, Cdpf1, Cebpd, Cenpm, Cenpq, Ces1d, Ces1g, Ces2a, Ces2c, Ces2e, Ces2g, Cfd, Chac1, Chchd6, Cidea, Cidec, Clca1, Cnnm2,
Col14a1, Col4a1, Col4a2, Col4a5, Coq8b, Cox8b, Crybb3, Crygn, Csprs, Csrp3, Cxcl1, Cyb561, Cybb, Cyp17a1, Cyp26a1, Cyp2a5, Cyp2b10, Cyp2b13, Cyp2b9, Cyp2d12, Cyp2d22, Cyp2d9, Cyp39a1, Cyp4a10, Cyp4a12a,
Cyp4f16, Dcxr, Ddc, Ddit4, Ddx19a, Ddx60, Dhps, Dio1, Dmac2l, Dmgdh, Dnajb9, Dnase1, Dpp4, Dynlt1a, Dyrk3, E430024C06RIK, Efemp1, Eid1, Eif4e3, Elapor1, Emp1, Eps8, Eva1a, Fam107b, Fam241b,
Fgfr1, Fhod3, Ficd, Fitm1, Fmo1, Fmo3, Fmo4, Fut8, Gadd45a, Gal3st1, Galk1, Galns, Gas2, Gas6, Gbp2b, Gbp6, Gca, Gm3579, Gm7334, Gmfg, Gpc1, Gpcpd1, Gpr108, Gpt2, Gpx3,
Gpx7, Gramd4, Gsdme, Gsn, Gsta1, Gsta2, Gstm2, Gstt3, Gypc, H2-Q2, H2-Q6, H2-T13, H2ac25, Hexb, Hibch, Hivep1, Hlcs, Hmgn2-ps1, Hmox1, Hyal1, Ifi202b, Ifi27l2b, Ifit1, Ifitm1, Ifrd1,
Igfbp3, Igh-VJ558, Ighg, Ighg1, Ighg2b, Igkv15-103, Igkv6-23, Igkv6-25, Igkv8-30, Il17ra, Inmt, Inpp5a, Irf6, Isyna1, Jchain, Kcnj10, Kdf1, Krt23, Ktn1, L3hypdh, Lad1, Lcn2, Lgals1, Litaf, Lnx1,
LOC100048499, LOC100505088, Lpl, Luc7l, Lum, Ly6d, Ly86, Lyplal1, Map2k6, Mat2a, Mcee, Met, Mettl23, Mfge8, Mgst2, Mme, Mogat1, Mogat2, Morc4, Mpp7, Mpst, Mpzl2, Ms4a4d, Ms4a6b, Mt1,
Mt2, Mtmr4, Mustn1, Myh14, Myom2, Nabp1, Nampt, Nat8, Nat8f5, Ndrg1, Nek3, Niban2, Nkiras1, Nnmt, Noazfp, Npdc1, Nqo1, Nr1d2, Nrp1, Nudt19, Nupr1, Oasl1, Oasl2, Ocln, Olig1,
Omd, Orm2, Orm3, Osmr, Paip2b, Parp16, Pcp4l1, Pde1a, Pdgfra, Pitrm1, Pkhd1, Plaat3, Plbd1, Plk3, Pls1, Plscr2, Ppic, Prdx2, Prg4, Prss8, Prtn3, Ptgds, Ptk6, Ptp4a1, Pttg1,
Rab20, Rab30, Rarb, Rasgrp2, Rbp1, Rcan1, Rcn2, Rdh16, Rgs5, Rhbdf1, Rhbg, Rhoq, Rhox5, Ripk4, Rnpc3, Robo1, Rpl17, Rps6, Rtn4, Saa1, Saa2, Sack1f, Saraf, Sbk1, Cd36,
Scd2, Sdcbp2, Serpina12, Serpina3m, Serpina5, Serpinb1a, Serpinb6b, Sgcb, Spp1, Sh3yl1, Shisa5, Slc10a2, Slc15a4, Slc16a6, Slc20a1, Slc22a26, Slc22a3, Slc26a1, Slc2a1, Slc2a5, Slc34a2, Slc41a1, Slc43a3, Slc44a4, Slc66a1,
Slc6a12, Smpd3, Snhg11, Sntg2, Soat2, Socs3, Spink1, Sucnr1, Suco, Sult1e1, Sult2a2, Supt16, Syncrip, Syt1, Tacc2, Tceal8, Tceanc2, Tex12, Tgfbi, Tgm1, Tifa, Tinag, Tiparp, Tlr2, Tmco6,
Tmem123, Tmem184a, Tmem51, Tmem87a, Tmem98, Tmprss2, Tmprss4, Tnfsf13, Tox, Tpm2, Trib3, Trip11, Trp53inp1, Tspyl4, Tstd1, Tubb6, Twf2, Uap1l1, Ubd, Ubiad1, Ucp2, Ugdh, Ugt2b37, Ugt2b38, Unc119b,
Upp2, Usp18, Vnn1, Vnn3, Blm, Wfs1, Wnt4, Wwtr1, Xlr3b, Xlr4c, Zbp1, Zeb2, Zfp53, Zfp869, Zfp955b, Zfp960, Zfr, Zmynd8

Down-regulated or lower (207):
Slco1a1, Gale, Tmem41a, Flt4, Dmbt1, Epha2, Masp2, 1810009N02Rik, Tyw5, Tmem19, Xdh, Sord, Iah1, Cyp2c68, Top1mt, Fads1, Ugt3a1, Zfp707, Nfia, Grk5, C8g, Dapk2, Ugt2a3, Dhcr7, F11, Trp53inp2,
Sugct, Clec11a, Mmp8, Fcgr2b, Mup3, Adi1, Msmo1, Pgp, Gnat1, Hmgcs1, Thy1, Unc13b, Slc44a3, Chka, Dnase2a, Tkfc, Adh4, Pebp1, Pygb, Pdhb, Obp2a, Nat8f2, Raet1a, Serpina6, Chil3,
H4c2, Erg28, Tk1, Ccnd1, Wfdc15b, Ropn1l, Amdhd1, Fam89a, Sfi1, Pex39, Igdcc4, Hsd3b5, Sult5a1, Tm7sf3, Sts, Rnf138rt1, Tmem250, Nat8f1, Aspdh, Marco, Perp, Abhd14b, Foxa3, Slc3a1, Egr1,
Aqp1, Tead2, Camp, Cimip3, Acat2, Ifitm6, Acnat2, Ltf, Ebpl, Elovl2, Angptl8, H2-Q10, Idi1, Bcat2, Tiam2, Cyp7b1, Pex11a, Cutal, Cbs, Ccl27b, Snrpn, Akr1b8, Serpinf1, Idh1, Apobec1,
Acss2, S100a8, Apoa4, Cyp4f14, Cep19, Glb1, H4c3, Rtkn, Syt12, S100a9, Csad, Sqle, Ca3, G0s2, Pla2g4b, Plekhb1, Bcl7c, Snhg8, Nsdhl, Pfkm, Ppbp, Miip, Ms4a3, Acta1, C6,
Arf5, Cldn5, Vegfb, Col5a3, BC018473, Ccnf, Hsd3b2, Ca5a, Ttc39c, Hc, Abhd1, LOC100504949, C9, Slc25a22, Psph, Mfhas1, Epdr1, Gfra1, Slco1a4, Rsph3b, Glrx, Hsd17b3, Gstp1, Serpina3k, Elane,
Ppm1m, Plac9, Clec4g, Aqp8, Mpo, Rnaseh2c, Glyctk, Mbl2, Zbtb18, Gstm6, H1f2, Lyz2, Bco2, Pdzk1ip1, Abcb11, Fabp1, Abcb1b, 2700079J08Rik, Cadps2, Pglyrp1, Mat1a, Gdf10, Acot1, Cyp2c29, Ybx2,
Apex1, Tecr, Ctsg, Hsd17b11, Ocel1, Hao1, Plin2, BC023105, Pafah2, Tbc1d24, Rapgef4, F13a1, Fmo5, Fahd1, Fgd6, Zap70, Cela1, Celsr1, Rnf123, Serpine2, Ngp, H2bc4, Asic5, Ca14, Ugt2b1,
Elovl3, Sgce, Selenbp1, Lama3, Cd177, Pglyrp2

Study: GSE63062
